# Benztropine (mesylate)_COLO 205

Organism: Homo sapiens
Source: Harmonizome dataset Tahoe Therapeutics Tahoe 100M Perturbation Atlas
Set type: drug perturbation
Association: gene-drug perturbation associations by differential expression of gene following drug perturbation
Measurement: gene expression by RNA-seq

Benztropine (mesylate) perturbation in COLO 205 cell line (Tahoe Therapeutics)

Increased expression (100):
SNTB1, AHNAK, RUNX1, CANX, ELF3, LCN2, SLC12A2, MBNL2, EXT1, BTBD9, LPP, UBR2, ERRFI1, FAT1, SAMD12, PAN3, STK24, HSPA5, ASPH, PARP4, TSC22D1, TPT1, PABPC1, GCLC, TUFT1,
P4HA1, KLF5, MYH9, ATXN1, PARP14, RAB11FIP1, PHF3, LYZ, RAD51B, SBF2, F11R, ZNF292, DDX60, N4BP2L2, ZMYND8, KDM3A, RNF213, MYO1E, GFPT1, SMAD3, ARHGAP26, PFKFB3, DHRS3, PGK1, ITGA6,
MSI2, VCL, TRIM2, PATJ, ZMYM2, VEGFA, PDIA4, BICRAL, TRIO, TM9SF2, SPTBN1, CHST11, NR6A1, NF1, NAMPT, EPCAM, LRCH1, SMYD3, HNRNPA2B1, MUC13, ARHGAP5, HLA-B, DSPP, DSCAM, XRN1,
BPTF, ST14, GMDS, B4GALT5, SPATS2L, RALGAPA2, CDC42BPA, ACTN4, SERINC5, SDC4, IGF1R, RERE, ZC3H13, PCCA, BRWD3, MACC1, GPRC5A, OGA, VPS13B, FHIT, DOCK1, SLC2A1, AOPEP, AFF1, HLA-C

Decreased expression (100):
LMO7 EGR1 GAPDH RAB7A ZSWIM6 PERP FOSB INTS6 FOS MORF4L2 PHLDA1 BLZF1 IRF1 SPDYA ARF4 HMGCS1 WDR45B RBCK1 LOC112694756 CYP3A5 AKAP9 ARIH1 STAT3 ZFP36L1 CDHR2
FTH1 S100A6 CXCL8 LNX1 DIAPH1 MRPS6 TMSB10 MT2A CST3 RAB2A SEC24A ZNF432 LOC102724023 IFI27 UFM1 CYSTM1 USP8 EIF2AK3 TAPBP GOLGB1 GAREM1 TOR1AIP2 NFKBIA ZC3HAV1 RAB22A
PMP22 KRT19 ATP1B1 TAGLN2 UQCRB AP1G1 SERPINB1 SDCBP MT1X TEX9 POF1B ANXA1 LGMN SPTY2D1 SYT1 EFHD2 IFITM3 CD68 SRSF11 FNIP2 TXNDC11 GK NUCB2 METTL16 ARLN
IFNAR1 OPTN RRM2 FAM111B SEC22A ARL4C MSMO1 XBP1 ZFP36 DST FTL CNOT1 PML CREG2 ADIPOR2 MCTP1 RPL27A SYT7 NABP1 RPL35 FBXO11 DDIT3 ERLEC1 SHC1 STAT2
